Gene set: HK3
Species: Homo sapiens
Database: Harmonizome dataset LINCS L1000 CMAP CRISPR Knockout Consensus Signatures
Description: hexokinase 3 (white cell). Hexokinases phosphorylate glucose to produce glucose-6-phosphate, the first step in most glucose metabolism pathways. This gene encodes hexokinase 3. Similar to hexokinases 1 and 2, this allosteric enzyme is inhibited by its product glucose-6-phosphate. [provided by RefSeq, Apr 2009] (NCBI Entrez Gene Database, 3101)
Link: https://ncbi.nlm.nih.gov/gene/3101
Set type: gene perturbation
Association: gene-gene associations by differential expression of gene A following perturbation of gene B
Measurement: gene expression by L1000 assay

Increased expression (249):
HOPX, DNAJA3, MAP7, CA2, AQP3, HS2ST1, HBB, FABP4, CXCL14, LAPTM4B, NFATC3, KRT1, RAD23B, DSG1, HBD, XPO7, CLTB, PDLIM2, CALML5, QPCT, CCDC47, SERPINB5, PDIA3, ZNF185, ID4,
SPINK2, DPYSL3, CLIC5, SPOCK2, XIC, CXADR, BEX3, ADAT1, WT1, DNAJC12, U2AF1, CLCA2, ADO, C7, PDGFRA, AHSP, ITGA6, ADGRG6, MCL1, CARHSP1, IFI27, GPM6A, PDZK1IP1, SLC4A1, MAP3K5,
SGK1, TXNDC9, ALAS2, LY75, CD36, KRT16, ELANE, POF1B, MSMO1, LYZ, FERMT1, MBOAT7, CHAC1, PRKD3, TACSTD2, FKBP10, ID1, KRT14, COLEC11, ITK, EGR2, TSPAN8, PRDX2, RNF167, FBLN5,
GULP1, LORICRIN, MAF, ID2, ARG1, SORL1, CDH11, FABP1, GSTA4, PPBP, ST6GALNAC5, LY6D, LMO2, TFAP2C, IL13RA2, SOWAHC, CALML3, LAPTM4A, TRIM14, HACD2, GSTM3, ANOS1, SPINK5, TLR4, TM4SF1,
ANXA6, CLC, KLF6, NRGN, GANAB, PIP5K1A, USP7, NHS, CD40, IMPA2, KRT10, SH3YL1, NSMF, MARCKS, BRD4, GPR171, SOCS2, PPL, FCER1A, RNF11, WDR82, KLK8, NPTX1, DMAC2L, S100A7,
DSG3, RANBP9, CDC7, RNASE2, FGFR1, KLK5, ALCAM, SIAH2, DLST, AMMECR1, DHCR24, UBE2G2, DSC2, NDNF, GCH1, FCN1, PSMF1, LMNB1, NUSAP1, PRPF19, ERF, CLEC2B, ALOX5AP, KLK10, MAGEA3,
GJA1, DHCR7, HEPH, MNDA, LSM5, AQP1, FLNA, SDC1, POLE2, HELLS, CYTIP, EPB42, GET1, DSC1, LYPD1, PCYOX1L, VNN1, RASA4, UNG, CDC42, TFDP1, SET, ACSL5, KLHDC8A, HOXC6,
GEMIN2, NPM3, RPN2, RGCC, KLK7, CASP8, KLF5, S100A12, SKAP2, IGF1, SIGMAR1, ETS2, KRT6B, KRT2, ID3, PSAT1, QPRT, RCN2, S100A8, LCP1, CCT5, PPA1, SPRR1B, SERPINB4, TYRP1,
NEDD9, CH25H, LAMP5, ACOT7, DIAPH1, BGN, SPRR1A, CSRP3, S100A10, RBM38, SPON1, UBE2E3, EGR3, CTSG, FBXO21, PHF20, FCN3, SRP72, NUDT21, CYTH1, CCL15, LPIN1, CHPT1, TPP1, PRSS21,
UQCRC2, CHST2, KRT17, TCF21, NPIPB3, COL4A3, ASF1A, COBLL1, FOXL2, RAPGEF5, RPP40, SLPI, SORD, DAXX, CEACAM5, CPA3, DDC, POLR3K, ATRAID, HMBS, PCSK1N, IL10RB, ATP1A1, DHFR

Decreased expression (250):
FIS1, RPS4Y1, OPHN1, SSBP2, SRC, FBN2, SERPINF1, REG1A, EYA2, ZBTB18, CSRP2, CYP1B1, HSPB1, PTN, KDM5D, BIK, SCD5, IPO13, HERPUD1, AKAP12, ALDH1A1, LTF, PLK2, PPP1R1A, DEPTOR,
CCL20, RAMP1, PLOD2, GPRC5A, SERPINA3, H1-2, KRT19, SNAP25, TPM2, GPNMB, ENPP2, TBC1D9, ATP1A2, APOD, RARRES1, MEIS2, ALDH1A3, STK26, F3, MDK, PLAAT4, SYT1, ST18, FUCA1, ANXA1,
PTPRD, EIF1AY, SPRY2, MGP, DEPP1, CAPN6, KCNJ2, AXL, MT1E, BMP4, SELENOW, SFRP1, PDHX, RTN2, STC1, YTHDF1, STAT5B, SORBS2, LYN, SYNE3, PDE4DIP, TRIP6, CNN1, MT1X, TMT1A,
TGM2, H2BC12, VTCN1, DDIT3, CFB, REG3A, PMP22, WFDC2, NBEA, GLUL, AKR1B1, TGFA, RIN2, COCH, DDX3Y, PENK, AGAP1, NAV3, ARMCX1, PLAAT3, HSPB8, SYNM, WNT5B, MYBPC1, CD9,
APOC2, MPPED2, TNFSF10, MDM2, ZHX2, SLC4A4, CCNG2, CTNNB1, SPOCK1, TPP2, STAT6, NID2, OGFRL1, BEX1, MT1M, AKR1C3, TIMM22, TNC, GPRC5B, NUPR1, ZNF395, ATP5MF, DST, UCHL1, CXCL5,
FXR1, KCNJ16, EPS8, VEGFA, GALNT7, MLPH, FMO3, KCNMB1, STXBP6, SERPING1, DHRS3, MAT2A, GBA1LP, NIBAN1, ABL1, BIN1, ELOVL5, FXYD1, KLHL24, HIP1R, CD38, DES, TRRAP, AKR1C2, RGS5,
ANGPTL4, DMPK, SPTBN1, WDR7, ST3GAL6, MUC4, CES1, SYNE1, VAMP1, RRAGA, HLA-DQA1, SNRNP70, ENTREP1, RSRC2, GABRP, DCLK1, NME5, GPX4, TCTN2, ELOVL2, CAV1, IGF2BP3, NUDT11, ANPEP, ASRGL1,
GRSF1, ADAM9, NRXN3, SYBU, H2BC5, TKTL1, IFT20, TSPAN1, NDRG1, PFKFB3, SLC35E3, RCAN1, SH3TC1, DHDDS, IGSF1, ASPH, MEG3, XAF1, ADCY1, TESK2, AZGP1, CDKN1C, S100B, THBS4, SSPN,
AGR2, MYB, CPQ, GBE1, SAT1, CTBP2, INA, CASQ2, GATA3, RAB27A, GNG11, C14orf132, ERBB4, STK39, FAM234B, PIR, MAB21L1, ADORA2B, IFITM2, PLA1A, BBX, STX18, RSRP1, PAN2, PPP3CB,
UPK1B, ELMO1, GLA, RRAS, RHOBTB1, CTSL, SOX13, PHACTR1, COX7A1, C1S, INSM1, CTSZ, HK2, FRS2, CALR, MTUS1, UGCG, LDB3, ARHGAP26, PIK3C3, COPG1, PRKAR2B, TGFBI, TGIF1, AKR1C1
